GSE158438_1_v_9_lenalidomide_human
Homo sapiens, Harmonizome dataset RummaGEO Drug Perturbation Signatures

blood cells cd4pos pd 1pos day 0 cd3pos untreated subject vs blood cells cd8pos pd day 7 cd3pos one week lenalidomide subject (RummaGEO, )

Study: GSE158438
Link: https://rummageo.com/term-search?q=GSE158438
Set type: drug perturbation
Association: gene-drug perturbation associations by differential expression of gene following drug perturbation
Measurement: gene expression by RNA-seq

Increased expression (40):
- AMIGO2 (adhesion molecule with Ig like domain 2)
- ARMC5 (armadillo repeat containing 5)
- ATF3 (activating transcription factor 3)
- BHLHE40 (basic helix-loop-helix family member e40)
- CD248 (CD248 molecule)
- CD8A (CD8 subunit alpha)
- CD8B (CD8 subunit beta)
- CLUH (CLUH binding protein of NUMT mRNA)
- DDX39A (DExD-box helicase 39A)
- DGKQ (diacylglycerol kinase theta)
- EGFL8 (EGF like domain multiple 8)
- ENG (endoglin)
- ETV3 (ETS variant transcription factor 3)
- GPATCH4 (G-patch domain containing 4 (gene/pseudogene))
- HLA-F (major histocompatibility complex, class I, F)
- JMJD6 (jumonji domain containing 6, arginine demethylase and lysine hydroxylase)
- KLRC3 (killer cell lectin like receptor C3)
- KLRC4 (killer cell lectin like receptor C4)
- KLRC4-KLRK1 (KLRC4-KLRK1 readthrough)
- KLRK1 (killer cell lectin like receptor K1)
- LITAF (lipopolysaccharide induced TNF factor)
- LPAR5 (lysophosphatidic acid receptor 5)
- MAP3K11 (mitogen-activated protein kinase kinase kinase 11)
- MIDN (midnolin)
- MLKL (mixed lineage kinase domain like pseudokinase)
- MVB12B (multivesicular body subunit 12B)
- PIK3AP1 (phosphoinositide-3-kinase adaptor protein 1)
- RNF166 (ring finger protein 166)
- RRAS2 (RAS related 2)
- RREB1 (ras responsive element binding protein 1)
- SFMBT2 (Scm like with four mbt domains 2)
- SH2D2A (SH2 domain containing 2A)
- SLC17A9 (solute carrier family 17 member 9)
- SLC30A5 (solute carrier family 30 member 5)
- SNX33 (sorting nexin 33)
- SPRED2 (sprouty related EVH1 domain containing 2)
- ST3GAL1 (ST3 beta-galactoside alpha-2,3-sialyltransferase 1)
- ST6GALNAC4 (ST6 N-acetylgalactosaminide alpha-2,6-sialyltransferase 4)
- TNF (tumor necrosis factor)
- YBX3 (Y-box binding protein 3)

Decreased expression (11):
CD4 SMCO1 TBC1D9 RND3 AMOTL1 AP3M2 CHRNA6 DNAH8 TBC1D4 CPM TSHZ2
